CRCGN016_MCF10A.TP53.M_24H:N24
Homo sapiens, Harmonizome dataset Carcinogenome Chemical Perturbation Carcinogenicity Signatures

medroxyprogesterone 11.01 um perturbation at 24 h in MCF10A.TP53.M (Carcinogenome)

Set type: small molecule perturbation
Association: gene-small molecule perturbation associations by differential expression of gene following small molecule perturbation
Measurement: gene expression by L1000 assay

Increased expression (234):
ZNF586 LGMN SLC5A6 CNRIP1 TSEN2 ABHD4 SLC35B1 MAP7 APBB2 C5 LYN ZMIZ1 WDR7 GTPBP8 ZNF587 DENND2D CNTNAP1 MLEC TLR4 SPDEF ATP1B2 ZNF589 PLA2G15 SYK SCD5
DRC4 PIK3C3 STX1A DPP6 LUZP2 ZNF587B SPRY4 TTC28 SRC KDM3A CHFR SLC37A1 NCBP3 RAB27A FAM124B NFKBIE SLC22A3 TOPBP1 LXN TRPV1 CFAP44 TMCC1 OLFML2A ARAP3 SNX7
CLEC7A MINDY1 BMP4 TP53BP2 IGSF6 SOX2 THSD7A LY75-CD302 TMEM268 DIS3 ODAD2 PSME3IP1 KIT GRIA3 TMEM101 MAPK10 APOE SENP7 MAP2K6 FAM174B ATAD2B CLCN6 ABL1 STRA6 ZNF551
HERC6 ATL2 MZF1 LILRA6 ZNF510 ZNF93 WDR45B IFFO1 ZNF26 VOPP1 OR7C2 RET PLEKHS1 KIF1A CYP2F1 NASP SLC4A4 IRF8 FMO1 UNC13A NANOG HIVEP3 BCL2 WEE1 FAM131B
ADGRA2 ZNF135 ZNF107 PLXDC1 MARCKS PHC1 GOLGA8F NALF1 MAN1C1 ECHDC2 DNAJC10 ELAPOR1 GATA3 RNASE6 DUSP6 CFDP1 DNASE1L3 DNAH7 LARS1 CSAD TRIM22 OR52A1 LILRA1 EPB41L5 RELB
ACKR5 LGALS9C SECISBP2 RIMBP2 HSD17B3 ZNF516 KBTBD11 CHRNA2 GNA14 IFT81 MXD3 ARHGEF26 TMPRSS5 SP4 OR12D2 FKTN ZNF10 SLC44A1 PLCB2 SLC26A4 UTRN RPH3A PDE3A LONP2 PGR
ULK2 SLC5A7 ADAMTS9 ITGB1BP2 CXCR4 MANSC1 ACSBG1 ENTREP1 ZNF480 RASSF4 ZNF23 HHEX ADAM28 HLA-DOB FEV ZNF134 PELI2 ADRB3 DPF3 IGSF1 RBM12 FAM20B ADCYAP1R1 CD83 SHC3
NME8 VAV3 EP400 SPG7 SIRPG PSMD7 SLC2A9 ABHD6 TAOK3 MLPH SLCO1C1 GGA2 LOC122526780 ERCC4 ZBTB44 PAQR6 CA14 ZNF548 CALML4 PLA2G2D GGT5 CCDC68 ST3GAL6 SIRPB1 GDF3
ETS1 HTR1E GSTM5 FBXO46 CEP83 HLA-DMA LOC100996709 TERT PLOD2 PNPLA3 PPP1R12B SNAP91 PFKFB4 TEX28 NFASC TEX13B CLDN8 DCHS2 ELAVL2 CST1 GTF2A1 TRPS1 LY86 FN3KRP CHAD
SIGLEC6 IL21 MTUS2 GOLGA8N STAT5B CA5A ADAMTS6 MITF ZIM3

Decreased expression (99):
CD320, PPP2R5E, CDC25B, DECR1, HMG20B, MAPKAPK3, STXBP2, KRT14, HAX1, IPO13, SLC50A1, DFFA, RPS5, DCAF6, ADI1, PCCB, MT1X, G3BP1, HTRA2, IFRD2, MT2A, TMEM115, PPIC, PPIE, APEH,
FAH, RTL10, MAGI1, MTFR1, GIN1, BLCAP, ID3, TMEM187, MRPL49, NELFE, ZMAT5, CLDN1, SAR1B, MTERF3, ARL2, BCL7B, HIGD1A, BOLA1, TUSC2, SNX6, AVPI1, MRPS18B, FASTK, DYNLT1, RIN1,
YIF1A, UQCR10, INTS12, POLR3C, UQCRC1, GBA1, AUP1, DEXI, BZW2, ZNF410, SFMBT1, ERI3, NFKBIB, GALE, STAMBP, PHKG2, TCF15, CAPN1, FASTKD3, LOC124908558, WASF1, INTS3, KLF5, JTB, OXSM,
STN1, CYREN, CYBRD1, GNG5, SSNA1, MUS81, NEK7, MRPL24, NDUFAF4, ACKR1, TPRA1, RPS6KB2, MST1R, POMGNT1, RRP9, MRPL37, RPA3, C2CD2, GNL2, AIMP2, PEX10, EDC3, FOLR3, ALKBH4
